# TAF8

Organism: Homo sapiens
Source: CM4AI KOLF21J CRISPRi Gene Perturbation Atlas, Harmonizome

Up-regulated genes (323):
ABCC3, ABCC9, ABTB1, ADAM12, ADAMTS9, ADD3, ADRA1A, AKR7A3, ALDH1A2, ALOX12B, ALX1, ANKMY2, ANKRD7, AQP5, ARNT2, ART3, ASCL1, ASIP, B3GNT4, B3GNT8, BCAR1, BCL2L15, BIN2, BMP1, BTBD17,
BTK, C11orf16, C11orf42, C1orf116, C1orf146, C1QTNF2, C2CD4B, C9orf57, C9orf85, CAGE1, CAMK2A, CARNS1, CASKIN2, CCDC158, CCDC178, CCDC68, CCN3, CCNH, CD38, CD52, CDC37, CEBPA, CEBPE, CEP43, CFAP157,
CFAP52, CFAP74, CFHR1, CHML, CIDEB, CIROZ, CLEC14A, CLIC5, CLTRN, CMC1, COL11A2, COL19A1, COQ10A, COX8C, CRB1, CRYGD, CSMD3, CSNK2A3, CTSC, CYP26B1, DDX10, DDX47, DEFB134, DENND5B, DEUP1,
DISP2, DLL4, DMRT2, DNAAF9, DNAH14, DNAL4, DOC2B, DOK1, DPM2, DRD3, DSC1, DUSP13B, EFCAB9, EHBP1, EIF2AK1, EPCIP, ERBB2, ETV1, EXOC1L, EZR, F7, FAM151A, FAM90A1, FCRL2, FILIP1,
FIP1L1, FNDC1, FREM2, FRK, FUT2, GABRR3, GCNT1, GCSAM, GDF11, GDF9, GET4, GLT8D2, GLYAT, GNAQ, GOLGA6L10, GRIN2C, GRM2, GSDMA, GSG1, GTF2A1L, H1-10, H3C13, HAS3, HEPHL1, HGD,
HHAT, HMCES, HSPA8, IDE, IER5L, IFNAR2, IGFBP6, IGSF22, IL19, IL1RAP, IL2RB, IL36R, INTS15, IQCJ, IQSEC3, IRF7, IZUMO1, KCNH3, KCNMB2, KDM6B, KHK, KIAA1549L, KLHDC1, KLHDC8A, KLHL31,
KLHL33, KLRF1, KMT2E, KRT222, LARP1B, LAT, LFNG, LOC112694756, LOC124903233, LOXL4, LRFN3, LRG1, LRRC63, LRRC66, LTB, LUZP1, LVRN, LYG1, MAB21L1, MAOB, MAPRE2, MARCHF10, MB, MBD5, MEGF11,
MGAT4D, MID1, MLIP, MMP21, MMP26, MOB3A, MOV10L1, MRPL53, MUCL3, MYO1G, NCOA5, NDST4, NEFM, NEIL1, NHLRC3, NLRP3, NMUR2, NPB, NPL, NTRK1, OCSTAMP, OR13A1, OR4M2, OR52P1, OR8D4,
OSTN, P2RX7, PADI4, PAPOLB, PARP15, PCDH12, PCDHA5, PCDHGA12, PCDHGB1, PCDHGB3, PCSK4, PDE6D, PEBP4, PECAM1, PHPT1, PIAS2, PIK3C2G, PIK3R6, PITPNM3, PLA2G2C, PLA2R1, PLAAT2, PNLDC1, POLA2, POLB,
POLR2A, PRB2, PRODH, PRR19, PRR20G, PRX, PSORS1C2, PYGM, RAB1A, RAB7A, RAI14, RASA2, RGPD3, RHD, RIMBP2, RNASEL, ROCK1, ROCK2, RPS6KA2, RRH, RTL8A, RUNDC3A, RUNDC3B, S100A14, SAMD14,
SCARA5, SCGN, SCN3A, SEMA4G, SEMA6B, SEPTIN12, SESTD1, SH2D1B, SH3RF1, SHBG, SIDT1, SLC16A6, SLC24A4, SLC39A4, SLX1A, SMC4, SMIM12, SMIM45, SMPD1, SNTB2, SP100, SP140, SPACDR, SPDYE16, SSH1,
ST18, STARD4, STARD6, STXBP3, SUSD2, SUSD5, SYT15B, TAS1R1, TBC1D20, TBC1D3L, TBX22, TCERG1L, TFPI, TGFB2, TGFBR3, TIGD4, TM4SF1, TMC8, TMEM139, TMEM156, TMEM86A, TMEM8B, TMPRSS11D, TNFSF9, TPMT,
TRIM29, TRPC5, TSGA13, TXLNB, TXNRD2, UACA, UBXN10, UCP3, VCPKMT, VIT, VSTM2B, VSTM2L, XCL1, ZCCHC8, ZDHHC11B, ZMAT3, ZNF324B, ZNF491, ZNF510, ZNF525, ZNF671, ZNF852, ZXDB
